# DENND4B

Organism: Homo sapiens
Source: CM4AI KOLF21J CRISPRi Gene Perturbation Atlas, Harmonizome

Up-regulated genes (243):
ADAM18, ADAM9, ADAMTSL3, AKR7L, ANGPTL8, ANKRD30A, APOL5, ARK2N, ARR3, ASCL1, ASGR1, ATP5MC2, ATP6V1H, AWAT2, BARX2, BCO1, BGN, BIN2, BIRC3, C1orf232, C2CD4A, C7, CCDC12, CCDC92B, CCN3,
CDKN2C, CELA1, CELA3A, CES5A, CFAP69, CHODL, CHRM4, CIMAP1A, CITED2, CLDN5, CLDN9, CLEC18A, CLIC5, CLPS, CLPX, CMTM5, COPS2, COPZ2, COXFA4L3, CPO, CRAT, CSAG3, CXCL16, CXCL9, CYBB,
CYP2A6, CYP2E1, DBX2, DCAF7, DCAF8L2, DCN, DEF6, DHH, DNASE1L2, DRC5, DTHD1, EDDM3A, EEA1, EIF1, ELOA, EMP1, F2, FGL2, FMOD, FNDC8, FOXR1, GABRA4, GABRA6, GALR2, GC,
GDF15, GIT2, GLOD5, GOLGA6A, GOLGA8J, GPR137C, GPR75, GPT, GPX5, GREP1, GRIA2, GSG1, GTF2E1, GTF2I, H2BC1, H3-7, H3C3, H4C2, HBG1, HEATR5A, HGFAC, HHATL, IL12B, IL17B, IL5RA,
IRX5, ISL2, ITK, IZUMO1, JCHAIN, KASH5, KCNE3, KCNH5, KGD4, KIF12, KIF4B, KLHL33, KLHL7, KLK12, KLK14, KLK3, KRT17, KRTAP5-9, LECT2, LGALS12, LIPK, LIX1, LRCOL1, LRRC36, LRRC47,
LY6H, LY6L, LY6S, MAG, MCHR2, MFAP4, MRLN, MTIF3, MUCL3, MYADML2, MYH1, MYH6, NAA11, NECAB1, NEXN, NFKBIE, NLRP6, NPPC, NRN1, NRROS, NUTM2D, NWD2, OLIG3, OOSP1, OR1L6,
OR2V2, OR56B1, OTOS, P2RY13, PCDHGA4, PDK4, PGAM4, PI4K2A, PITX3, PLCB4, PLCH2, PLG, PLN, PLSCR5, POTEF, POU3F2, PPP1R2, PPP1R3G, PRDM1, PRG2, PRSS57, PSCA, PSKH2, PTGER1, QTRT1,
RAB22A, RBBP5, RBM43, RC3H1, RHO, RHOB, RNF225, RNF4, ROPN1, RPL32, RSPO3, SDR16C5, SDSL, SEC63, SERPINH1, SIGLEC9, SIX1, SLC12A1, SLC22A14, SLC36A3, SLC46A2, SLC47A2, SNAI2, SNRPA, SOX15,
SP2, SPACA5, SPATA22, SPATA3, SPINK9, SPINT3, SPMIP8, SPRY2, SS18L1, STARD6, STMN4, SYNDIG1, SYNE3, TAS2R50, TCN1, TEX35, TEX36, TMEM132C, TMEM65, TNFRSF19, TOPAZ1, TOR1B, TP53BP2, TPBGL, TPRX1,
TRIM42, TRIM50, TRPV5, TSSK1B, TTC9B, TUBB8B, TUSC2, UBL4B, UTS2B, VMAC, WDR87, XPC, YY2, ZNF253, ZNF503, ZNF831, ZXDA, ZXDC
